# BRD-K64976146

Organism: Homo sapiens
Source: Harmonizome dataset LINCS L1000 CMAP Chemical Perturbation Consensus Signatures
Set type: small molecule perturbation
Association: gene-small molecule associations by differential expression of gene following small molecule perturbation
Measurement: gene expression by L1000 assay

Increased expression (32):
- ETV1 (ETS variant transcription factor 1)
- RPS6 (ribosomal protein S6)
- SLC27A3 (solute carrier family 27 member 3)
- OXCT1 (3-oxoacid CoA-transferase 1)
- TBP (TATA-box binding protein)
- NEK3 (NIMA related kinase 3)
- PHF10 (PHD finger protein 10)
- COASY (Coenzyme A synthase)
- FST (follistatin)
- CAPN3 (calpain 3)
- SPDEF (SAM pointed domain containing ETS transcription factor)
- PDE1A (phosphodiesterase 1A)
- TPK1 (thiamin pyrophosphokinase 1)
- NT5E (5'-nucleotidase ecto)
- ESRP2 (epithelial splicing regulatory protein 2)
- TMEM45A (transmembrane protein 45A)
- MAST4 (microtubule associated serine/threonine kinase family member 4)
- SULT1A2 (sulfotransferase family 1A member 2)
- SUPT20H (SPT20 homolog, SAGA complex component)
- DHX32 (DEAH-box helicase 32 (putative))
- S100A14 (S100 calcium binding protein A14)
- SEMA3F (semaphorin 3F)
- DDX39A (DExD-box helicase 39A)
- FGFR2 (fibroblast growth factor receptor 2)
- RALYL (RALY RNA binding protein like)
- PPP2R2A (protein phosphatase 2 regulatory subunit Balpha)
- CYCS (cytochrome c, somatic)
- EPB41L2 (erythrocyte membrane protein band 4.1 like 2)
- MICU2 (mitochondrial calcium uptake 2)
- ABCD4 (ATP binding cassette subfamily D member 4)
- DDX21 (DExD-box helicase 21)
- IKZF1 (IKAROS family zinc finger 1)

Decreased expression (44):
- PAFAH1B1 (platelet activating factor acetylhydrolase 1b regulatory subunit 1)
- HS2ST1 (heparan sulfate 2-O-sulfotransferase 1)
- ZW10 (zw10 kinetochore protein)
- DHX40 (DEAH-box helicase 40)
- PGAM1 (phosphoglycerate mutase 1)
- KIF11 (kinesin family member 11)
- IL10 (interleukin 10)
- PLPP1 (phospholipid phosphatase 1)
- SPACA1 (sperm acrosome associated 1)
- CDK5R2 (cyclin dependent kinase 5 regulatory subunit 2)
- PSG3 (pregnancy specific beta-1-glycoprotein 3)
- ASTN2 (astrotactin 2)
- TH (tyrosine hydroxylase)
- RHO (rhodopsin)
- SIX6 (SIX homeobox 6)
- RADX (RPA1 related single stranded DNA binding protein, X-linked)
- CYB561 (cytochrome b561)
- LRRN2 (leucine rich repeat neuronal 2)
- POU4F1 (POU class 4 homeobox 1)
- ESM1 (endothelial cell specific molecule 1)
- BSPRY (B-box and SPRY domain containing)
- ANKRD53 (ankyrin repeat domain 53)
- SPRED2 (sprouty related EVH1 domain containing 2)
- KIF1A (kinesin family member 1A)
- SLC2A6 (solute carrier family 2 member 6)
- KCNG1 (potassium voltage-gated channel modifier subfamily G member 1)
- PNMT (phenylethanolamine N-methyltransferase)
- CEP250 (centrosomal protein 250)
- MATN4 (matrilin 4)
- CHIT1 (chitinase 1)
- RAB40A (RAB40A, member RAS oncogene family)
- CAMTA1 (calmodulin binding transcription activator 1)
- GNL1 (G protein nucleolar 1)
- PSMF1 (proteasome inhibitor subunit 1)
- TCFL5 (transcription factor like 5)
- CLTC (clathrin heavy chain)
- GRIN2B (glutamate ionotropic receptor NMDA type subunit 2B)
- CLIC1 (CLIC family member 1)
- TENM3 (teneurin transmembrane protein 3)
- LINC01260 (long intergenic non-protein coding RNA 1260)
- GET1 (guided entry of tail-anchored proteins factor 1)
- POMGNT1 (protein O-linked mannose N-acetylglucosaminyltransferase 1 (beta 1,2-))
- PRPF4 (pre-mRNA splicing tri-snRNP complex factor PRPF4)
- SOCS5 (suppressor of cytokine signaling 5)
